Compound: solanine
Species: Homo sapiens
Database: DSigDB
Evidence: expression signature from Connectivity Map microarrays

Down in HL60 cells (9):
- BLTP2 (bridge-like lipid transfer protein family member 2)
- CRIP1 (cysteine rich protein 1)
- EIF5A (eukaryotic translation initiation factor 5A)
- JUND (JunD proto-oncogene, AP-1 transcription factor subunit)
- KLHL7 (kelch like family member 7)
- LINC00273 (long independently transcribed non-coding RNA 273)
- PLOD2 (procollagen-lysine,2-oxoglutarate 5-dioxygenase 2)
- SF3A2 (splicing factor 3a subunit 2)
- UBFD1 (ubiquitin family domain containing 1)

Up in HL60 cells (127):
- CXADR (CXADR cell adhesion molecule)
- OPHN1 (oligophrenin 1)
- MZT2B (mitotic spindle organizing protein 2B)
- PDLIM5 (PDZ and LIM domain 5)
- AP5Z1 (adaptor related protein complex 5 subunit zeta 1)
- GNAL (G protein subunit alpha L)
- DSPP (dentin sialophosphoprotein)
- NPIPB3 (nuclear pore complex interacting protein family member B3)
- SCN3A (sodium voltage-gated channel alpha subunit 3)
- PCNX2 (pecanex 2)
- SLC35E1 (solute carrier family 35 member E1)
- UGT2B28 (UDP glucuronosyltransferase family 2 member B28)
- ATP8B1 (ATPase phospholipid transporting 8B1)
- AUTS2 (activator of transcription and developmental regulator AUTS2)
- SCN11A (sodium voltage-gated channel alpha subunit 11)
- GABRB1 (gamma-aminobutyric acid type A receptor subunit beta1)
- DIS3 (DIS3 exosome endoribonuclease and 3'-5' exoribonuclease)
- ITIH4 (inter-alpha-trypsin inhibitor heavy chain 4)
- NEDD4L (NEDD4 like E3 ubiquitin protein ligase)
- FGF9 (fibroblast growth factor 9)
- LOC100294341
- DND1 (DND microRNA-mediated repression inhibitor 1)
- POU5F1P4 (POU class 5 homeobox 1 pseudogene 4)
- PDE4DIP (phosphodiesterase 4D interacting protein)
- MICOS10P1 (MICOS10 pseudogene 1)
- POLR1B (RNA polymerase I subunit B)
- SPATS2L (spermatogenesis associated serine rich 2 like)
- LAMC2 (laminin subunit gamma 2)
- LAX1 (lymphocyte transmembrane adaptor 1)
- LOC100996709 (ADP-ribosylation factor-like protein 17)
- C1orf115 (chromosome 1 open reading frame 115)
- GABRP (gamma-aminobutyric acid type A receptor subunit pi)
- SSPN (sarcospan)
- CX3CR1 (C-X3-C motif chemokine receptor 1)
- CES3 (carboxylesterase 3)
- LINC00328 (long independently transcribed non-coding RNA 328)
- ZNF611 (zinc finger protein 611)
- CSRP2 (cysteine and glycine rich protein 2)
- IGKV1OR-2 (immunoglobulin kappa variable 1/OR-2 (pseudogene))
- SORBS2 (sorbin and SH3 domain containing 2)
- CAMSAP2 (calmodulin regulated spectrin associated protein family member 2)
- NANOG (Nanog homeobox)
- ELAC1 (elaC ribonuclease Z 1)
- ARL17A (ARF like GTPase 17A)
- TNC (tenascin C)
- DRD5 (dopamine receptor D5)
- NAV3 (neuron navigator 3)
- SMIM14 (small integral membrane protein 14)
- NOX4 (NADPH oxidase 4)
- SLC4A4 (solute carrier family 4 member 4)
- LOC100996724
- DNAH3 (dynein axonemal heavy chain 3)
- NCAN (neurocan)
- RPS2P45 (ribosomal protein S2 pseudogene 45)
- DIP2A (DIP2 acetate--CoA ligase A)
- SATB2 (SATB homeobox 2)
- LOC647070
- PRKAG2 (protein kinase AMP-activated non-catalytic subunit gamma 2)
- USP34 (ubiquitin specific peptidase 34)
- ADRB3 (adrenoceptor beta 3)
- PARVA (parvin alpha)
- DDR1-DT (DDR1 divergent transcript)
- RPL35A (ribosomal protein L35a)
- LINC00574 (long independently transcribed non-coding RNA 574)
- ACTN2 (actinin alpha 2)
- CALD1 (caldesmon 1)
- LOC729966
- SCD5 (stearoyl-CoA desaturase 5)
- CCDC170 (coiled-coil domain containing 170)
- CD200 (CD200 molecule)
- STMN2 (stathmin 2)
- MECOM (MDS1 and EVI1 complex locus)
- TEX15 (testis expressed 15, meiosis and synapsis associated)
- PDE4C (phosphodiesterase 4C)
- ZNF160 (zinc finger protein 160)
- LRRC40 (leucine rich repeat containing 40)
- DYM (dymeclin)
- APOA2 (apolipoprotein A2)
- DST (dystonin)
- HIPK3 (homeodomain interacting protein kinase 3)
- RPS11 (ribosomal protein S11)
- SLC28A2 (solute carrier family 28 member 2)
- CCR6 (C-C motif chemokine receptor 6)
- ARHGAP24 (Rho GTPase activating protein 24)
- LOC100996761
- FGFR1 (fibroblast growth factor receptor 1)
- SYNE1 (spectrin repeat containing nuclear envelope protein 1)
- PRO2964
- LCMT2 (leucine carboxyl methyltransferase 2)
- ZKSCAN7 (zinc finger with KRAB and SCAN domains 7)
- TGFBR3 (transforming growth factor beta receptor 3)
- PROM1 (prominin 1)
- RPL37A (ribosomal protein L37a)
- GNAT2 (G protein subunit alpha transducin 2)
- ZNF721 (zinc finger protein 721)
- RIOK3 (RIO kinase 3)
- IGKV1OR2-118 (immunoglobulin kappa variable 1/OR2-118 (pseudogene))
- PLSCR4 (phospholipid scramblase 4)
- LOC402469
- PGF (placental growth factor)
- RECK (reversion inducing cysteine rich protein with kazal motifs)
- LOC100505915 (uncharacterized LOC100505915)
- ERVH-4 (endogenous retrovirus group H member 4)
- ZBED4 (zinc finger BED-type containing 4)
- IGKV1OR10-1 (immunoglobulin kappa variable 1/OR10-1 (pseudogene))
- NPHP1 (nephrocystin 1)
- CDH19 (cadherin 19)
- LAMB4 (laminin subunit beta 4)
- ZC3H7B (zinc finger CCCH-type containing 7B)
- DSC1 (desmocollin 1)
- POM121L9P (POM121 transmembrane nucleoporin like 9, pseudogene)
- ATP10B (ATPase phospholipid transporting 10B (putative))
- CA12 (carbonic anhydrase 12)
- CECR7 (cat eye syndrome chromosome region, candidate 7)
- TIMM8A (translocase of inner mitochondrial membrane 8A)
- OMD (osteomodulin)
- NGDN (neuroguidin)
- SH3GL3 (SH3 domain containing GRB2 like 3, endophilin A3)
- FKSG49 (hepatocellular carcinoma-associated antigen HCA25b)
- ATF7IP (activating transcription factor 7 interacting protein)
- SLC25A16 (solute carrier family 25 member 16)
- ARL17B (ARF like GTPase 17B)
- LOC727983
- KIF13A (kinesin family member 13A)
- ZNF665 (zinc finger protein 665)
- COLEC12 (collectin subfamily member 12)
- PRDX2 (peroxiredoxin 2)

Down in MCF7 cells (1):
AP1S1

Up in MCF7 cells (2):
- CFDP1 (chromatin remodeling protein CFDP1)
- CGA (glycoprotein hormones, alpha polypeptide)

Up in PC3 cells (4):
STC1, EGR1, IL33R, IL6
